Organism: Rattus norvegicus
Source: Enrichr library DrugMatrix
Set type: genes differentially expressed in rat or human cells and tissues after a compound
Resource: https://ntp.niehs.nih.gov/drugmatrix/

Up-regulated or higher (296):
Pigr, Btg2, Mtarc2, Ccl22, Hmgcs1, Hpn, Glul, Cyp1a2, Ddx6, Osbpl9, Hsd17b2, Slc25a25, Cpped1, Arf4, Serpina3n, Mvk, Pabir1, Cxcl1, Nme3, Abhd14b, Acox2, Slc2a2, Ube2g2, Klf15, Sult2a1,
Creg1, Smim14, Idi1, Polg, Aox1, Serpind1, Slc25a33, Col18a1, Cldn3, C4bpa, Serpina3c, C17h6orf62-ps1, Hacl1, Cyp7a1, Pdlim1, Xylb, Slco1a1, Psmd3, Gamt, Ppp1r3c, Dmgdh, Mfsd2a, Cyp3a9, Npm1, Dst,
Swi5, Tsku, Sert1, Pbld1, Cpt1a, Urah, Retreg1, Nsdhl, Aldh3a2, Cyb5a, Ifrd1, Bri3, Dsp, Glod5, Fmo3, Sar1b, Sult1a1, Ak2, Tob2, Acta2, Nrbp2, Dgat2, Tmem14c, Stat3, Etf1,
Cideb, Psmd2, Pkdcc, Ppcs, Pgap6, Slc10a1, Gstm1, Cdc42ep4, Hrg, Smad5, Il6r, Tmbim6, LOC120102456, Cyp2a2, Pcsk6, Cebpa, Pgcka1, Chpt1, Tprg1l, Ftcd, Pxmp4, Ctsd, Rbp1, Ctsl, Sc5d,
Nop53, Esd, Slc38a3, Pts, F5, Serpina11, Mgat3, Emc3, Sts, Suclg1, Epcam, Azgp1, Fmo5, Cyp3a23-3a1, Scarb1, Slc38a4, Pdk2, Pck1, Popdc2, Mmp2, Mtarc1, Nop9, Pon2, CES5, Apoe,
Wbp1l, Ube2b, Dusp2, Plpp2, Agt, Nudt4, Minpp1, Ubqln1, Adora3, Snx5, Proc, Prph, RGD1565157, Akap4, Nptxr, Nr1i2, Tat, Mrps5, Acss2, Banf1, Tmt1a, Gck, Rrp7a, Lcat, Enc1,
Pdia3, Mat1a, Fah, Pon1, Apcs, Scn4a, C1s, UGT1A6, Klf9, Nit1, Abhd2, Akr1d1, Cfi, Pcbp1, Plbd2, Gadd45a, Degs1, Aspg, Rnf103, Ak3, Polg2, Cyp2c6, Kcna2, Ahcy, Junb,
Cdo1, Gjb1, Pnpla2, Inhbe, Rcl1, Gc, Psma6, Slc38a2, Serpina3m, Ang, Snw1, Apoc1, Slc25a10, Decr1, Sephs2, Plpp3, Msmo1, Ap1ar, Rdh16, G3bp2, Tmem176a, LOC679725, Stard10, Herpud1, Pgrmc1,
Ebp, Gabarap, Enpp2, Alas1, Clu, Ivns1abp, Stap2, Itih4, Apoa5, Furin, Hspa8, Srm, Hmgcr, Sds, Fbxo9, Rapgef4, Alb, Glyatl2, Ehhadh, Icam1, P4hb, Tm4sf4, Cstb, Nupr1, Ppp2r1b,
Lurap1l, Cyp3a18, Dpyd, C4bpb, Insig2, Perp, Klkb1, Apoa2, Cp, Hmga2, Lrpap1, Rpl6, Ddx27, Cavin3, Fads1, Cpn1, Retsat, Eci3, Rnase4, Orm1, Hmox1, P2ry2, Hnrnpf, Hadhb, Igfbp2,
Selenop, Plg, Fth1, Mtss1, Myo1b, Eif5, Abcc2, Nherf1, Nlgn2, Ugt2b15, Vmp1, Fh, Hadh, Atp2b1, Gys2, Atp6v1c1, Ppm1a, Ghdc, Slc27a2, Ces1e, Zfp36, Exosc5, Acsm2, Tacr1, Akr1c14,
Usp2, Zfp354a, Lyplal1, Hmgn1, Hspb8, Tmem205, Pecr, Apoa1, Csad, Slc6a13, Fndc3b, As3mt, Gne, Tns1, Atp1b1, Cyp51, Srsf5, Hsd3b7, Pigu, Acox1, Rad23b

Down-regulated or lower (304):
Nr1h4, Map2k5, Slc19a2, Cxcl12, Stmn1, Acy1, Tmem256, Rpl23, Psma2, Cycs, Psmb3, Vtn, Ammecr1l, Lman1, Clpx, Cops9, Ldhal1, Lamtor2, Mrpl16, Msrb1, Tbce, Pyroxd2, Nek7, Urod, Cyp4f6,
Cyp2e1, Slc39a4, Lrp1, Avpr1a, Bkgd, Nipsnap1, Mrpl18, Rpl10a, Ran, Sigmar1, Ddc, Manf, Tspan12, Tpt1, Cmbl, LOC120101643, Mrpl42, Chchd3, Nedd4l, Cdc50a, Marchf6, Mif, Micos10, Cul3, LOC100910973,
Nr0b2, Rps19, Papss2, Spcs3, Kank1, Rpl29, Arap1, Comt, Oaf, Mpc1, Fasn, Inpp5b, Psmc2, Rab11a, Ndufb10, Psme2, Tubb4b, Khk, Dnpep, Cox5a, Sod1, Acadl, Prdx1, Echs1, Zfp36l1,
Hao2, Acad8, Txn1, Pccb, Atosa, Rps6, Prkd3, G6pc1, Ttc13, Mgst1, LOC685548, Bsg, Nrep, Cd14, Hsd17b6, Acat1, Psme4, Sec11c, Spp2, Wfdc2, Tmed7, Acly, Sub1, Atp5mc1, RGD1561181,
Kdelr2, Mrps23, Gclc, Dpys, Akr1a1, Atp5mc2, Prdx4, Stt3b, Selenof, Ctsh, Gckr, LOC100125365, Ndufa5, Atp5f1c, Cyp2c11, St3gal6, Fndc3a, Acsl4, Enpep, Pklr, Mcee, Rps20, Cmpk1, Dnase1l3, Psme1,
Usp14, Etfb, Atp5f1a, Rps11, Ldha, Mst1, Ccdc47, Lmbrd1, Rpl10, Ube2l6, Nme2, Abcc6, Vkorc1, Fahd2a, Tmed9, Phb2, Mbl1, Tnfrsf9, Kctd6, Rpl32, Tuba1b, Me1, Samm50, Dab2ip, Rexo2,
Ankrd13c, Cox7b, Gucy1b2, Cdh1, Pacc1, Sdhb, Znrf1, Crot, Ugdh, Kynu, Arhgef19, Dnaaf9, Pah, Rps17, Nsun2, Echdc1, Yipf1, Mrpl28, Serping1, Rida, Slco2b1, Steap3, Pnrc1, Nfe2l2, Atp6ap2,
Osgin1, Ndufv2, Prelid1, Bola1, Mrps7, Mrpl32, Grhpr, Slc34a2, Rarres2, Creld2, Atp5mc3, Litaf, Pold4, Dynlt3, Cyp2f4, Isca2, Amfr, Srd5a1, Akr7a3, Babam2, Uqcrc2, Rpl39, Eef1b2, Mdh2, Cdipt,
Psma4, Clk4, Vegfa, Fabp1, Trap1, Upb1, Scp2, Ccdc126, Nsmaf, Acaa2, Ergic1, Nudt16l1, Cth, Slc39a8, Ndufb7, C13h1orf115, Xpo7, Ssr2, Rpsa, Cyp2c22, Atp5mf, Slc25a30, Rpl12, Adtrp, Tubb5,
Tbca, Dhtkd1, Ces1c, Haao, Adh1c, Slc22a7, Cdh17, Notch2, Gbe1, Uqcrh, Acadm, Ndufb11, HSD3B, Fetub, Itpa, Sult1e1, Sumo3, Shmt2, Tsc22d1, Asgr1, Helz2, Pnp, SULT1C1, Sdf2l1, Shfl,
Psma5, Rps15, Sod2, Abcb6, Tyrobp, C18h18orf32, Rnf19a, Ppa1, Ccl6, Csrp1, Gfm1, Stac3, Cisd3, Timm8a1, Hspe1, Otc, Rnls, Bmal1, Carhsp1, Lypla1, Baat, Gsta3, Nnt, G0s2, Hnrnpm,
Galnt11, Ttc23, Immt, Cpb2, C1qa, Ola1, Prodh2, Rab38, Gnmt, Sorbs2, Pgk1, Tst, Bckdhb, Ca3, Cd63, Zdhhc16, Gsta2, Stag1, Ibsp, Abat, Rbis, Aadac, Lipc, Ssna1, Gstt3,
Tgoln2, Ndufb8, Rps3a, Sparc

Set: Rifabutin-1500 mg/kg in CMC-Rat-Liver-1d
